Organism: Homo sapiens
Source: Harmonizome dataset LINCS L1000 CMAP Signatures of Differentially Expressed Genes for Small Molecules
Set type: small molecule perturbation
Association: gene-small molecule associations by differential expression of gene following small molecule perturbation
Measurement: gene expression by L1000 assay

Increased expression (260):
GRB10, ANXA3, GTPBP2, TXNRD1, RIOK3, DNAJC10, FNDC3B, TRIB3, RDX, FOSB, UFM1, NFKBIB, SH3YL1, IFRD1, SMAD3, DUSP1, GATAD1, AHCYL1, PFDN2, SHMT2, KDM7A, SERPINB2, YARS1, CELF2, PRNP,
HSPA6, GCLM, NFIL3, UBR4, PSAT1, PDLIM1, ECM1, RIPK2, AMOTL2, PPP1R15A, DUSP5, BTG1, DOCK9, CHMP4A, MSN, MID1IP1, SNHG32, CD44, TNFAIP3, VIM, TUFT1, JUND, KDM6A, OSBPL3, DNAJB9,
THBD, CDKN1A, ZFP36, TRIB1, FOSL2, CD24, PLPP2, NAV2, AARS1, FZD5, MAP4K4, WSB1, IER5, MBNL2, CCNB1IP1, ZMAT3, PCK2, CASK, TMEM45A, CARS1, ARHGEF2, RBMS1, MAFF, CAPN2, MIR22HG,
SAV1, ATF4, TNFSF9, ZBED2, FYN, RRBP1, IDO1, DDX21, SLC33A1, NAMPT, LAMC2, PTPN12, WDR45, GADD45A, MGLL, AQP3, RCN1, HSP90B1, SLC3A2, RAP1GAP, SERP1, SERPINE2, SDC4, UPP1, IL32,
CCNL1, FTH1, SEC63, CST7, TIPARP, CHD7, SLC7A1, HLA-DQA1, PMAIP1, WAC, NR4A2, SOX9, BMP2, ETS2, HMOX1, KIZ, LARP6, ATF3, ZFAND5, GCLC, PHLDA1, NUPR1, MSLN, NCAM1, SOD2,
SIK1, TSKU, SET, ADM, HES1, ICAM1, PSD3, RPS6KA2, TRIM2, ATP2B1, VEGFA, DDIT4, ARAP2, IRF1, TTC17, SETD5, PEG3, MICAL1, SLC7A11, KLF11, KLF4, HSPA13, RAP2B, MS4A3, NT5E,
SEL1L3, FSCN1, DUSP4, SQSTM1, CCL5, EGFR, CHAC1, FXYD5, S100P, IER2, TGIF1, SOX4, KLF6, PLK2, PRKAG2, TARS1, 1060P11.3, RNF19B, DDIT3, SND1, SMOX, ZFP36L1, KPNA4, ID1, CSGALNACT2,
WIPI1, MCL1, TRIM16, FOSL1, AREG, NUP58, KCMF1, CEBPG, CTSL, RGCC, QKI, KDM3A, TCEA1, ST6GALNAC5, EIF3D, ZNF165, SAT1, PELI1, CXCL8, HERPUD1, EDEM1, ISG20, MYC, COL15A1, RELB,
CXCL9, CDC34, MAFG, WARS1, DARS1, MAN2A1, NUCB2, CBS, RAB9A, CD55, NIBAN1, PUM3, EMP3, EIF1, NOTCH1, SPART, TES, RND3, KRT23, FKBP11, TNFRSF10B, ARL4C, STC2, EPAS1, RANBP2,
CREB3L2, GARS1, MID1, MARS1, IGF2BP3, TRMT1, ZYX, NFKBIA, LAMP3, PDIA4, CSNK1E, FN1, TRAM1, FBN2, EMX2, HSPA5, GFPT1, YPEL5, SARS1, ASNS, JAG1, SLC7A5, VAT1, EREG, MICALL1,
TGFA, EPHX1, JUN, PTP4A1, HYOU1, ELANE, LCN2, AMIGO2, SERTAD2, TSPAN12

Decreased expression (241):
ABAT, ABCC6, ABCD3, ABHD2, ACACB, ACOT7, ADD3, ADH1B, ADH5, ADI1, ADIPOQ, AGR2, AKAP7, AKT1, ALDH5A1, ANGPT1, ANPEP, ANXA9, AP2S1, APOD, ARPC4, ASF1B, ATAD2, ATP6V0E2, B3GNT1,
BAG3, BDH1, BEX3, BIRC5, BPHL, BRCA1, BST2, C14orf132, C7, CA12, CALM1, CBFB, CCNA2, CCND3, CDC25A, CDC45, CDK1, CDK2, CENPM, CENPN, CETN2, CFI, CMC2, COG4, CROT,
CRYBG1, CRYZ, CTSD, CXCL12, DBI, DCPH1, DCTPP1, DCXR, DHCR24, DHFR, DLGAP5, DSCC1, DTL, DUT, ECI2, EED, EFHD1, EIF5A, ELOVL2, EMP2, ESR1, FAM111A, FANCI, FASN, FBXO9,
FCER1A, FEN1, FGF1, FKBP3, FMO2, FN3KRP, FOXA1, GALNT6, GATA3, GHR, GINS1, GINS2, GMNN, GPD1L, GPX3, GSTM3, H2AX, H4C3, HADH, HAT1, HDAC1, HMMR, HOXB2, HOXC10, HOXC6,
HSBP1, ICAM3, ICMT, IFIT1, IGFBP2, IGHM, IQGAP2, ISOC1, ITGB1BP1, ITGBL1, KIF20A, KLHDC3, KNG1, LAGE3, LIG1, LRRN3, MAD2L1, MCM10, MCM2, MCM3, MCM4, MCM5, MCM6, MEGF9, MINDY1,
MKI67, MPC2, MREG, MRPL16, MRPL20, MSRB1, MT1E, MUC1, MYBL2, MYCBP, NAT1, NCAPD3, NCAPH, NDRG2, NDUFB1, NDUFB3, NELL2, NHERF1, NME4, NPY1R, NQO1, NR2F1, NR2F2, NREP, NRGN,
NSL1, OLFM1, ORC6, PBK, PCLAF, PCNA, PDZD2, PDZK1, PEX11A, PHB1, PIK3C2B, PIK3R1, PKIA, PLA2G15, PLIN1, PLK1, PMPCA, POLA2, POLR2L, POLR3K, POP4, POP5, PPIF, PXMP2, RAB31,
RAD51AP1, RAD54B, RBP4, RFC3, RFC5, RGS4, RNASE4, RPA3, RRM1, RRM2, SERPINA1, SERPINA3, SFPQ, SHMT1, SIVA1, SKIC8, SKP1, SKP2, SLC1A1, SLC25A10, SLC25A14, SLC27A2, SLC44A4, SNRNP25, SNRPD1,
SPC25, SPDEF, SPR, SRSF1, STMN1, STRA13, SUMO3, SUV39H1, SYBU, TCN1, TCTA, TFAP2B, TFDP1, TFF1, TFF3, TFPI, TGFB3, TK1, TM7SF2, TMEM106C, TMEM14A, TMEM164, TMPO, TMT1A, TNFSF10,
TRIP13, TSPAN13, TSPAN4, TSPAN6, TSPYL4, TUBA1A, TYMS, UBE2N, UBL5, UBR7, UGT2B15, UNG, UQCR10, VCAN, VWA5A, ZWINT

Gene set: BRD-K43620258_3,5-dichloro-2-hydroxy-N-(2-methoxy-5-phenylphenyl)benzenesulfonamide_MCF7_24.0_h_80.0_um
